# Hcv-Related Hcc Nbnc-Hcc Non-Tumor GSE154211 1

Organism: Homo sapiens
Source: Enrichr library RNAseq Automatic GEO Signatures Human
Set type: genes differentially expressed between conditions of a GEO RNA-seq study

Up-regulated or higher (250):
ADAMTSL2, MUC3A, CFP, PLEKHA4, FOLH1B, CCNG1P1, IGKV2D-28, PRB2, TLR8, PDE4B, ADRA1A, ARSF, SPP2, CDH15, SLC15A1, TTC36, AC012513.4, KBTBD11, EVC, LILRB2, FPR2, TIMD4, NR4A3, COX6B1P4, UROC1,
EEF1DP3, GNAO1, RP11-483E23.2, FBP1, HNRNPA3P13, CLTRN, SHISAL2A, SEMA6D, FANCC, IGFALS, LPAL2, MTND5P10, C14orf180, MUC7, DNASE1L3, LILRA5, CXCL14, MUC5AC, NDST3, MTND4P35, IGF1, MUC6, HNRNPA3P15, CYP2B6, MARCO,
AC026150.6, SERPINA11, AMD1P4, CFTR, C1QTNF1, CLRN3, MTCO1P22, IL13RA2, CDHR2, CYP4A22, AL356289.1, PDCD1LG2, FCN2, TSLP, EVC2, SYT9, ACKR5, SAMD5, HSD17B13, IGKV3-20, KRT19, COLEC10, CNDP1, KANK4, FADS6,
FEZ1, KCNN2, MTCYBP19, GOLGA6L22, IGKV1-33, CD274, CYP2A13, HGF, SPINT2, AC079753.4, ADGRG7, MRO, FXYD1, EHD3, AC115115.4, DPT, GPD1, MFSD2A, ECM1, CYP26A1, CD163, BMP10, SLAIN1, GPR180, PLEKHA2,
IGFBP3, SMUG1P1, APBA1, AADAT, FCGR3B, MTND5P12, SLC6A17, SIGLEC11, TENM1, FGFR2, CLEC1B, RP1-130L23.1, DACH1, CD244, CLEC12A, SKAP1, SMIM24, SLC19A3, XDH, FCGR2B, PDE7B, LFNG, IGLV3-19, MTND6P18, CYP2A6,
PWWP3B, NFAM1, MAN1C1, PRKCB, FAM151A, SFRP5, SCG5, INS-IGF2, USP43, RSPO3, GGT5, KDM8, CETP, ENO3, ADAMTS13, RP11-104H15.12, TRPV4, IGKC, NCAM1, HNRNPA3P12, GJC3, CHST4, FAM229B, TMEM154, SFRP1,
TIAM1, CRHBP, IDO2, P2RY13, DBH, HK3, TPPP2, ERBB2, BBOX1, DIRAS3, SPIRE1, CES3, PTGER2, JCHAIN, CLEC4M, MT1F, DPF3, RP11-815J4.6, BLK, NPY1R, FCN3, CROCC2, SHANK1, SPATA18, CNTN3,
DSEL, CPEB3, LILRB5, GASK1A, HAO2, IGKV4-1, ITGAD, HNRNPA1P68, FPR1, HNRNPA3P10, RIPOR3, CILP, GCOM1, PAMR1, CD5L, ADGRE1, RBPJP2, LYVE1, CFD, GHR, STAB2, HAMP, GLIS3, SLC7A8, DOCK8,
RP11-461G12.2, BCO2, IGHA1, GLS2, NAT2, TFPI2, LPA, PRSS8, EFNB3, RGPD2, BMP5, C1orf162, CCL5, IL18, LIFR, SLC25A47, ANGPTL6, PLAC8, ZG16, MYZAP, LILRB1, GDF2, ACSM3, TUBE1, CLEC4G,
ITGB3, CYP2B7P, LY6E, STEAP4, CYP2A7, BMPER, PLGLA, FAM180A, LTBP1, TREH, PTRH1, HMOX1, BCL2L10, SCIMP, VIPR1, CD226, AL354828.1, HHIP, ZDBF2, ZIC3, AC069542.1, RDH16, EXOC3L4, TBX15, FREM2

Down-regulated or lower (250):
ZNF251, RBM34, SLC38A9, SUCO, ASAP1, TRAPPC9, RBM24, AL589743.1, PLVAP, COL15A1, H2AC8, UBE2T, AKR1C3, H2AC21, CLDN15, NOTCH3, VIRMA, DCAF13, OLFML2B, PTP4A3, ZNF503, GNAL, CENPF, NSMCE2, SLC1A3,
SFRP4, GPAA1, H3C10, ARHGAP39, KIFAP3, SLC6A8, CCNA2, YWHAZ, ROBO1, SQLE, H3C14, C1orf198, RBM3, SMYD2, CAP2, MID1IP1, ECT2, AZIN1, PHYHIPL, MAP10, EPRS1, RBIS, BTG3, TBC1D16, TGM3,
UGDH, CDK1, RP11-977G19.10, C8orf33, TRAM1, OTUD6B, FAM169A, TECPR1, STMN1, SEMA6C, SORT1, CDKN2C, H2AC14, AC090094.1, H2AC4, DLG5, RB1CC1, TTC13, ZNF775, CYRIB, USP14, H2BC8, ASPM, H2AC17, KLHL12,
PLPPR1, PFDN4, ENAH, SSBP4, H2AC16, HINT3, SPP1, POC1B-GALNT4, NUP133, H2AC19, HMMR, TBCE, RRAGD, H2AC7, DLGAP5, SESTD1, METTL18, HSD17B7, HMGCS1, CYP51A1, MTMR11, H2BC3, EZH2, EIF3E, ZNF706,
MSH2, TES, ILDR2, CD34, INTS8, MCM4, TOP2A, MRPL13, VPS50, H2BC11, UCK2, ZNF252P, SNRPEP4, CCNB1, ANXA2, TAF6, SMOX, ATP6V1C1, BOP1, RAB11FIP4, DTNA, NUSAP1, RPS6KA3, CCNE2, CAPG,
IQGAP3, DNAH14, TXNRD1, SACK1H, LPGAT1, H1-5, PLOD3, CTHRC1, TNFRSF12A, PODXL, NES, GMNN, ABL2, ANLN, ITGA6, ARMC1, ZNF518A, MROH1, HEY1, CENPE, CENPW, KNL1, TDRKH, C2CD4D, KPNA2,
PTK2, SCRIB, H2AC12, PFKFB2, LARS1, ACBD6, CTB-127M13.1, PRC1, F13A1, STXBP6, CNIH4, H3C2, MKI67, MSL3B, TARBP1, SPARCL1, HEATR1, GLUL, GGH, LAMA3, UBE2C, PABPC1, EDIL3, RGS5, AKR1B10,
ACSL4, ITGA2, SLC17A5, KIF2C, NBPF22P, NEK7, NUDCD1, MSTO1, HSP90AB1, RRP15, ATAD2, SREBF2, GPRIN1, H3C15, H2BC17, IDI1, BCL9, CCDC170, ZCCHC9, GNPAT, LRRC14, JAG2, H2BC18, DBF4, HOMER1,
SNRPE, RP11-443P15.2, GPC3, ASPH, C1QTNF3-AMACR, KITLG, ITPKA, BUB1B, TKT, TTC9, SLC5A6, CAMSAP2, SRXN1, HMGA1, FASN, UBD, MCM6, ZNF648, SWT1, ZNF704, CAD, UGT2B11, RBM12B, PHF20L1, RASL12,
ACACA, PTTG1, PRKDC, ELF3, CCT3, MPZ, ACLY, LRRCC1, MAP7D1, PRIM1, POLR2K, RBP7, SPRTN, HMGCR, INTS7, KIF2A, SULF1, SLC26A6, AIFM2, CDKN3, H2AC11, ELFN2, PIGC, PLCB1, H3C3

Study: GSE154211
